Organism: Homo sapiens
Source: Enrichr library Sciplex Drug Perturbation Signatures 2025
Set type: genes differentially expressed after treatment with a drug or compound
Resource: https://jaspar.elixir.no/

Up-regulated or higher (500):
TFDP2, ENSA, MYO10, RASSF3, SYTL2, MAZ, KLC1, MSH2, TRAF3, CTSD, PHF14, RAD9A, CMBL, LSG1, BMERB1, UBE2E2, RSL1D1, EPHA4, AREG, FER, MBTPS1, BAZ1A, HLCS, AGAP1, LDLR,
STK4, ANK3, AP4E1, NUMB, WWC1, STAU1, MUC5B, TPT1, MEPCE, UBAP2, LTBP1, RUFY1, HSPA4, DDB2, TET2, SCAMP2, ABHD3, BASP1, ACYP2, LONRF2, ZSWIM6, RPS17, IGFBP4, SEMA3C, RPS24,
ARB2A, DYNC1H1, SEPHS1, AFF1, AEBP2, GALNT10, NAV2, ZBTB35, WDR20, PAPSS1, SLC43A2, MACC1, RPL7L1, CAMK2G, RPL37A, UBE2D2, PALLD, ABCC3, CLASP2, IMMP2L, PARD3, SPRED2, CCNY, RPL18, PABPC1,
SDK1, EVL, RAB31, THSD4, DAAM1, CMC1, TSPAN14, ADCK1, SLC22A23, ACER2, FTH1, SULF2, IQANK1, CNOT4, DNMBP, IBTK, AK1, OSBPL9, GDF15, ANXA2, MYO5C, RPLP0, MAML2, FLVCR2, TMEM164,
RPS21, PPP1R12A, CUEDC1, RPS23, RBM47, SHISA5, VMP1, SLC25A21, USP34, USP32, LYPD6, MAST4, PXDN, FAM120A, ZKSCAN1, MLPH, TXNDC12, BEX3, XRCC5, FUT8, MUSK, ASCC3, PHACTR4, RUNX1, ARPC2,
FBXO34, PHYKPL, NHS, PHLDB3, COL4A5, RPS6, SRFBP1, CPA6, IFI27, DAD1, PPFIA1, PTPRK, STK38, GNA14, ABL2, CAPN8, GABPB1, LEPROT, ANKIB1, IFI6, USP47, SGCG, SAMD12, EXT1, ST3GAL1,
REV3L, UBE2H, PHC3, TPM1, PAWR, SPTSSB, MTCL2, CTBP2, TOB1, NIPAL2, RAD23B, PSMD14, NOCT, ACTN1, ACTR10, PRKCH, LAPTM4B, UTRN, TIMP3, SND1, H3-3B, KSR1, MRTFA, ARMC9, SEMA3B,
RPL11, MYO1D, PGR, N4BP2, TAB2, NRAS, LGALS3BP, PLCB1, TRPC4AP, HSF1, ATRN, KDM4C, RPS15, LAMP2, VCL, CAMSAP2, MTREX, BAX, PRKD2, RPS16, GSK3B, HLA-B, NDUFB2, IRS2, PPM1L,
EEIG1, GREB1, PSMD8, TRIM33, SH3BP5, PPP4R3A, ACBD3, SEPTIN9, METTL8, SIPA1L1, RPLP1, UGDH, RACK1, CLDN4, MIPEP, GREB1L, TENT4A, MGLL, MZT2B, FGF13, CALM1, CSNK1A1, SPG21, ITPKC, GLS2,
NRIP1, RALA, BTBD9, NCKAP5, KDELR1, RET, KALRN, IGSF1, PTPRE, CLTB, RPS13, MYH14, SVIL, SUSD6, RPS18, MED12, RHOD, NFE2L2, TPM4, EGR1, RIC1, ZXDC, NEDD9, FLNA, LRMDA,
SLC26A2, ACTR3, EIF3H, FAM13B, PFKP, HEBP2, OPHN1, RDH13, RASGRP1, PRLR, NUFIP2, PDLIM5, PIBF1, MICU1, DCAF10, ROBO1, NAV1, RPS29, CRK, LMNA, TRPS1, GSE1, DYRK1A, RSU1, RPL15,
TNFRSF10B, SNX2, DNAJC3, DSPP, RPS28, KDM5B, ACTN4, ATP6V1A, RAPGEF2, ERRFI1, LOC102724023, TASOR2, GMPS, LGALS3, ARID3A, MED12L, HMGN1, PCLO, SOS2, MYH9, RPL13A, COG5, SPATS2L, EPS15, MRPL13,
EEF1D, ATXN1, RPS20, RPL37, PBX3, RPS12, ARFGEF2, CDK13, MDM2, YWHAZ, FNDC3B, ITGB1, FBXL18, HIPK2, CADM1, STOM, MAP3K14, RAB11FIP1, CYRIB, SYNGAP1, SLC35D4, RB1, NR4A1, DYM, SS18,
RPL32, PPM1D, NBPF19, NAALADL2, AGR2, SUMO2, R3HDM2, SLC6A14, RPS8, RFX7, SHC4, NRF1, ANXA4, KRTAP11-1, FBXO22, B4GALT1, ULK1, KIAA0513, RCOR1, FOSL2, MSI2, PHACTR2, DLG1, PANK1, PACS1,
KRT80, ARHGEF3, EIF3J, SERINC5, BST2, DTWD1, SUPT3H, DIAPH2, ERC2, DOCK5, SEMA3E, PTPN12, AAK1, ATP2B1, MRPS11, DFFA, GOLGA1, PPM1A, CDPF1, MYO5B, MAP4K3, RPL23A, INPP4B, IGF1R, KIAA1217,
RAB10, BAG1, DENND1A, TRRAP, DLG5, YIPF5, LCOR, GAN, ABAT, PIK3R1, ST3GAL3, JUP, NCOA3, CEMIP2, FBXW8, HIF1A, EEF1A2, HS3ST3A1, BABAM2, RPL8, AMMECR1, EIF2AK3, CABLES1, CHD7, SLC11A2,
AKAP13, BMPR2, PRKCSH, ZER1, GBE1, ATRNL1, WDR82, CDYL2, DDHD1, MAML3, ZBTB11, INTS6L, GPHN, PKN2, WEE1, CTCF, ZNF710, CNOT2, FNBP4, GPATCH2, ITGB5, ACAP2, BCL2L1, FNDC3A, SLC39A11,
HSP90AA1, MYCBP2, RPS27L, SMAD3, KHSRP, TMEM120B, CMIP, WDR59, ZFYVE16, DTNA, LRCH1, OTUD5, MIDEAS, HRNR, PPIL4, CAV1, DSCAM, RPL30, NFAT5, TUFT1, SETD3, CALCR, SREBF2, SKIL, ROCK1,
MREG, RERE, AP1G1, EXOC4, THRB, TSPAN12, TJP2, JAK2, FOSL1, FOXJ3, ATP5F1E, ARIH1, ABTB2, SH3RF1, FZR1, FMN1, EMCN, ZNFX1, MSH3, OSGIN2, HMG20A, VPS39, MACO1, HECTD1, KAZN,
SENP6, IER2, CCNK, GPHRA, GPRC5A, ABCA12, ADCY9, RBMS1, ADNP, STC2, INO80D, DSTN, NSMCE2, MKLN1, RNF150, RPL5, TPD52L1, RPL31, HELZ2, FBXO42, RPL19, MCC, TSC22D2, RAB7A, STK38L

Down-regulated or lower (497):
EIF4G1, BCAS4, BCL2L11, ASPM, ANP32B, CENPI, SIPA1L3, PRPF3, CDV3, MYDGF, ZNF217, PUM2, ZBTB7A, TMCC1, BAZ2B, SAMD8, HS6ST3, KAT6A, RAN, CCDC47, BLTP1, CBX5, ATAD2, IRF2BPL, USP7,
HMGCR, ACSL3, MEIS2, G3BP1, TUBB4B, APPBP2, TJP1, CNOT6, CHD6, RPL4, DOCK7, ACACA, MEF2A, RPS3, GSPT1, FDPS, SQLE, DHTKD1, SFXN2, BCAS3, KRT8, PDS5A, PRKAR1B, CLDN7, NHSL1,
STMN1, TBC1D9, PRKCI, TRIM27, DNASE1L1, RMND1, PTBP1, ITPR2, ATXN2, ESR1, DYNC1LI2, TM7SF2, DIS3L2, RPS6KB1, NANS, SLC24A3, BRCA1, DAND5, LARGE1, VPS53, CHCHD3, FANCA, CREBBP, NBPF15, CDK5RAP2,
WASL, BFAR, GLG1, COQ10B, EIF4B, NRDC, RHOA, PRC1, TPI1, CIZ1, SLTM, TJP3, SOS1, TUBA1B, TMPO, PROSER3, TAOK3, SMC3, NOL11, ZDHHC9, CEP350, MTHFD1, KDM2B, ELAPOR1, NOS1AP,
GATAD2B, DCBLD2, GPC6, KDM2A, NSD2, UBE2Z, AP3M1, PCMT1, ANKFY1, GAPDH, CNTRL, BCL2, ST8SIA6, NEDD4, TUG1, CHLSN, ARID4B, PTPN14, SLC35E1, WWP1, UBE4B, TSEN2, TFF1, CLU, ZNF253,
CNKSR3, HNRNPA2B1, DENR, ANKRD26, UBE2R2, DOCK1, TACC1, FKBP15, H2AX, NUP107, BLM, HUWE1, ZNRF1, ERBB3, COX5B, PNISR, SMG6, PIGU, SACK1B, KPNB1, CELSR1, FBXL20, BCAS1, HCFC1, ERBB4,
PPM1G, TYW1B, NPM1, PSMC5, TRIM56, EAPP, SASH1, USP9X, HNRNPR, TASP1, NAP1L1, XPOT, CYBA, PLCG1, ITGAV, NHP2, YWHAE, MBD5, EXOSC1, EIF1AX, VIRMA, PRRC2A, TMOD3, FOXP1, HNRNPUL1,
UQCRC1, UBE2M, TLE1, CLPTM1, LRBA, RC3H1, PRPF40B, FTO, MROH1, DLGAP3, NR2F2, KYNU, NCOA1, RAD51B, MYB, HSBP1, SPDEF, CENPN, HSP90B1, MECOM, KPNA1, PALB2, ELOF1, CDH18, RALGPS2,
PRPF40A, TUBD1, WDR70, DDAH1, DIAPH1, RNASEK, EIF3A, ECHDC2, RPS14, RPS26, INSIG1, RNASE3, HSPA9, ZMYM2, TBC1D2B, DROSHA, LOC112694756, TMPRSS4, BAZ2A, TUBB, ADCY1, EXOC6B, ABHD2, VAV3, MPHOSPH9,
NUDC, RHOBTB3, MACROD2, SMIM44, SAE1, FLNB, RBL2, INTS2, NIN, RMP64, CFLAR, TYW1, KIAA0319L, QKI, GNPDA1, PMEPA1, SLC9A8, UBR4, SYNE2, MMP16, USP3, NPLOC4, SETD2, BOD1L1, SFXN5,
VPS13A, LGR4, FANCI, LATS1, NKTR, FARS2, ADAR, TMTC2, GPBP1, ZMYND8, LAMP1, ATL3, BMP7, WWOX, ZBTB4, AACS, DIP2A, HDGFL3, VCP, SMG7, KIF18B, ZHX3, BRD4, GFRA1, ANKS1B,
RNF130, WAPL, TMED10, PRR11, PHGDH, KCNJ3, DNAJA1, NCOR2, USP33, RNF115, RFWD3, PCBP3, EIF2S1, ABCB9, ALMS1, ZFHX3, PLEKHA6, ALCAM, IGDCC3, EPRS1, SLC44A2, PTRH2, SLC38A1, SLC7A1, ZNRF3,
TRIM37, ZFR, CBX6, KAT6B, UBR5, ZFC3H1, PA2G4, TATDN1, ABCC5, ZNF609, ATP5F1B, GATA3, SIN3A, PPP3CA, LRP1B, PRPF6, TOP6BL, ADAMTS19, KRT19, SEC11A, EIPR1, SUMF2, RBMX, HIP1, ANKRD11,
BRD8, PARD3B, GOLGB1, DHDDS, KIF21A, NRCAM, KIF11, SNRNP70, CCT3, HSPB1, NSUN2, LSM14A, DPY30, ARHGAP24, SFPQ, TMEM64, TNRC18, MMADHC, TOM1L2, EMP2, STARD13, GPATCH8, CHURC1, ARRB1, DIP2C,
GNPTAB, NECTIN2, CCDC186, TAF4, TP53, PCNT, KIAA1958, GCN1, PCYOX1, NF1, SUPT16H, YY1, SNRPD2, NCOA2, LPCAT1, STRBP, PSEN1, SMARCC1, MKI67, GRHL2, CYB561, TUBGCP2, VKORC1L1, INF2, CTNND2,
CLSPN, KTN1, DNAJC1, APOD, BRI3BP, DHCR7, RDX, KRT18, ANLN, KHDRBS1, SLC39A6, TXLNA, SMYD3, ENO1, SEPTIN6, HIP1R, FOXK2, ABCA2, CCNI, ABHD12, TIAL1, OSBPL8, RGS3, TANC2, ATP9A,
PTGES3, PITPNC1, NME3, LIN52, PTPN4, TM7SF3, ARHGAP11B, VPS41, UBR3, KNL1, SEC61A1, SLC44A1, BPTF, HDLBP, PKM, SUMF1, BRIP1, GIGYF2, ASF1B, NPDC1, ADIPOR2, ARL3, SMC4, RPS25, SAMD1,
KMT2A, RANBP17, SKA2, GTF3C4, FAM120B, DIDO1, PFKL, MED13, TOP2A, EIF3I, ATP1A4, ECPAS, POLK, KANSL1, SPG11, YWHAG, GTF3C1, PDS5B, RPN1, RTCB, COX6C, TNRC6B, SCD, CD276, DNPEP,
CENPF, LLGL2, MACF1, SBNO1, MYL6, TPX2, FOXA1, NUP188, APEX1, RHOC, PAN3, GLE1, IPO9, CDT1, TPR, RNGTT, PAPOLA, DCDC2, NALF1, NUCKS1, PFN1, TMEM245, TIMP1, LARS1, HECTD4,
TRIM24, NR2C2, PRKDC, CFAP44, ADARB1, CHD8, DNAJC5, CCDC170, GMDS, ASXL2, PROC, IQCE, MIS18BP1, PIEZO1, CALR, CTSA, CKAP5, RTN4, DSG2, SUGP2, AP3B1, LMNB1

Set: MCF7 AMG-900 10NM 24H
